Organism: Homo sapiens
Source: Enrichr library LINCS L1000 Chem Pert
Set type: genes differentially expressed after treatment with a drug or compound
Resource: https://clue.io/

Up-regulated or higher (40):
CD99, LPIN1, ZBTB35, RAMP1, MATN2, MFAP5, PXDC1, CSTB, PI3, SOWAHC, PDZD2, SOX9, HNMT, SLC5A3, GSTM3, FHL2, SMAD3, S100A10, KLF6, TFPI2, LOC100505650, ZNF91, PLBD1, KLF4, MBNL2,
PPL, DEPTOR, NUP93, ITGB5, AIM2, ABCC3, ZBED2, WSB1, EGFR, CXCL13, SPRY2, STC2, DKK3, DHCR24, INPP4B

Down-regulated or lower (26):
- PCDH17 (protocadherin 17)
- GTF2A2 (general transcription factor IIA subunit 2)
- SELL (selectin L)
- TNS1 (tensin 1)
- PRPF4 (pre-mRNA splicing tri-snRNP complex factor PRPF4)
- MECOM (MDS1 and EVI1 complex locus)
- TPBG (trophoblast glycoprotein)
- NREP (neuronal regeneration related protein)
- ALOX5 (arachidonate 5-lipoxygenase)
- NME4 (NME/NM23 nucleoside diphosphate kinase 4)
- CDC42 (cell division cycle 42)
- PLS1 (plastin 1)
- PDE4B (phosphodiesterase 4B)
- RBP1 (retinol binding protein 1)
- ADA2 (adenosine deaminase 2)
- XIST (X inactive specific transcript)
- CSGALNACT1 (chondroitin sulfate N-acetylgalactosaminyltransferase 1)
- TSPAN13 (tetraspanin 13)
- FABP5 (fatty acid binding protein 5)
- PDLIM1 (PDZ and LIM domain 1)
- SECISBP2L (SECIS binding protein 2 like)
- MTF2 (metal response element binding transcription factor 2)
- MYLK (myosin light chain kinase)
- COPS7A (COP9 signalosome subunit 7A)
- PIK3C2B (phosphatidylinositol-4-phosphate 3-kinase catalytic subunit type 2 beta)
- SLC2A4RG (SLC2A4 regulator)

Gene list: LJP009 MCF7 24H-pyrazolanthrone-10
